# APD-668

Organism: Homo sapiens
Source: Enrichr library LINCS L1000 Chem Pert Consensus Sigs
Set type: genes differentially expressed after treatment with a drug or compound
Resource: https://maayanlab.cloud/sigcom-lincs/#/Download

Up-regulated or higher (245):
SCGB2A2, DLD, CXCL2, SERPINB2, CHEK1, PFKL, S100A7, PNMA2, SLPI, ESR1, FABP7, RBM47, RBP1, MUC16, NR1H2, EPCAM, GPI, AMDHD2, KLF2, KLK10, MAGEA12, KRT18, GCH1, NTRK2, VTCN1,
CD44, SORBS3, C3, ANO1, IRAK3, MARCKSL1, KRT5, GAPDH, COXFA4L2, GOLGA8A, MUC5B, TYRP1, AZGP1, CENPB, NUDT15, SEMA3C, LRRC17, NT5E, SCGB2A1, GULP1, PBX1, AKAP12, PLAT, TRIM28, NFASC,
IL20RA, DCT, PLCB4, RPS4Y1, LHFPL6, VCAN, BHLHE41, AZU1, RASSF2, GPR20, SPARC, PRTN3, ENG, IARS2, CRYBG1, COL3A1, SLC39A14, MYBL2, PGAM1, KRT23, MAGEA3, TPD52, MYH11, RAD54B, ACTG2,
CELSR2, PAQR4, KRT16, RFC3, TYMS, NPY1R, MYH10, ACTN4, DPYSL3, CA2, LRIG1, THBS2, CRABP2, CLCA2, ELF5, IGFBP2, COLEC11, PEBP1, POLR2I, MCM4, TGFA, FOXL2, NR2F1, CDH1, PAPSS2,
CLEC11A, SLC23A2, DUSP7, PI3, CALML5, CYCS, TAGLN, LY6E, FBLN5, KCNK3, MAGEA6, CRISP3, MFAP5, HS3ST3A1, RUVBL2, DLK1, MARCKS, WT1, CALR, FOXE1, PODXL, ENPEP, MYLK, MAB21L2, CAST,
NETO2, GLDC, FLNA, PLK1, COL1A2, AK4, DZIP1, LYN, EIF5A, STAR, COL16A1, OXTR, LSM5, UBE2M, CRABP1, GABRP, PUF60, EIF3K, AQP3, ADGRL2, CDK9, PEG3, ELANE, CORO2A, KRT7,
PRKAG2, CDC45, CTSV, PDGFRA, COL7A1, CEP55, ENC1, NPDC1, ISYNA1, GSTP1, PRPF4, TRIM14, PBX3, KLK5, ADD3, SCGB1D2, NCALD, SFRP1, NOP56, KLK7, PLPP2, FZD6, PCNA, SOX11, ALCAM,
PPP2R1A, PYGB, SERPINA1, PDLIM2, RGS5, HSPA1A, TPM2, UBE2G2, CDC42EP3, NUBPL, KRT6A, LY6D, AMIGO2, WWTR1, KLK6, CNN1, CXCL12, THBS1, FGB, KRT6B, KRT14, ALDH3B2, HSD17B2, EIF2S3, LGALS3BP,
FGG, DNAJA3, GINS1, KLK8, ADGRE5, COG7, PRKCSH, TRIP13, AHCY, PSCA, CDH2, IKBKE, PRSS12, ACLY, TMX4, CXADR, PTGER2, PROM1, CST6, TFPI, ACTA2, OAT, TOX, BICD1, C7,
RGS4, MYB, LDB2, PITX1, KRT17, WNT5A, CAPNS1, CRIP2, SYNM, TACSTD2, LRP2, TM4SF1, CDC20, HOXC6, DSCC1, RECK, TFDP1, MSLN, EPHB3, PRMT1

Down-regulated or lower (244):
MAN1C1, EIF1AY, SLC25A14, CLEC2B, UTP18, LXN, TRAPPC3, CYBRD1, TREM2, FCER1G, ELL2, SELENOF, NCF2, WDR19, EPHB2, GMPR, ACAT2, SPINK1, HERC1, PLA2G2A, PXDC1, PPP3CA, FGGY, IFITM1, TTR,
NELL1, PLEK2, CD163, PRF1, CAPG, BIN2, PRKAR1A, NMRK1, BLVRB, TGFBI, UBB, DHDDS, WIPI1, CTH, HSPA6, CDO1, SERTAD2, IFT25, WNK1, LTBP1, SSX1, CHIT1, ACSL5, GZMA, COMMD3,
S100B, RNF43, CD8A, FAXDC2, SRGN, CASP7, TP53I3, DHRS7, PFDN4, G0S2, FCGR2C, MT1M, LPL, IFT20, MMD, MAOA, NUDT4, KAT2B, CNOT4, FCGR2B, TMBIM1, EAPP, ALDH2, PPM1H, PXN,
WLS, ABI1, PGGHG, PSAT1, SNX11, CELF2, HMGCL, TPSAB1, VSIG4, CDK5RAP3, ALDH1A2, ALDH3A2, VAMP8, CRYL1, ANGPT1, PDLIM1, MMP12, ZNF423, ENPP4, NQO2, YME1L1, NUDT9, PCP4, PHYH, RSL24D1,
ADGRG2, GCNT3, CD209, LRRN3, GOLT1B, BPGM, EZH1, TMEM14B, MCTP1, NR3C1, FLRT3, HSD11B1, ASNS, TGIF1, PPARG, REG1B, ASS1, CTSK, SIRT3, AGT, SUCO, GSTO1, TPSB2, CD40, RARRES2,
CYP3A5, PLEK, IFI27, F13A1, CD55, SAR1A, CD48, ABCC3, ECI2, YBX3, PLTP, CORO2B, DMBT1, MPC2, BPHL, SLC1A3, SDC2, CSF2RB, TXNIP, RHOB, CCNG2, CAP2, TPST2, FUCA1, GZMB,
UPF2, SNRPA1, CHRDL1, ZNF711, CDH17, AQP9, GLUL, RGS2, NNMT, NEBL, REG3A, STAM, CNPY3, AAMDC, CD99, RPS6KC1, SPINK4, IFITM2, SERPINF1, ALOX5, DYRK3, USP47, HSPA8, LEF1, RIPK1,
SNAP23, GFAP, TMPRSS2, ATP1A2, NFATC3, EIF2AK1, NAT1, KLHDC10, FKBP11, VWA5A, ABHD6, CD63, SAMSN1, F3, AMZ2, UROD, PMM2, BBS4, ATF3, ZBTB20, ZFP36L1, GSE1, TYROBP, RAB9A, PER3,
P4HTM, KDELR3, TUBB2B, SLC30A1, CD3D, PF4, CXCL13, ST18, S100A10, REG1A, RBX1, FBXL5, DHRS9, DCN, SMYD3, ABAT, SELENOP, KIAA0513, STK26, TMC5, SPP1, CHI3L1, YPEL5, NOTCH1, SPOCK2,
SMAD1, TSPAN7, PTGDS, ARPP19, FEZ1, CHAC1, STOM, BMP4, CPA3, IL11RA, HPGDS, CD14, RNASE1, CCL4, SNX10, CYP3A4, IFT57, TUBB2A, CDKN1A
